GSE155162,GSE155169 1 V 0 BUPARLISIB HUMAN
Homo sapiens, Enrichr library RummaGEO DrugPerturbations 2025

Study: GSE155162, GSE155169
Set type: genes differentially expressed after treatment with a drug or compound
Resource: https://rummageo.com/

Up-regulated or higher (1236):
ADGRF1, SSB, RANGAP1, EIF2A, ZNF695, BARD1, EHMT2, SNRNP40, FERMT2, NECTIN3, XRCC5, SLC25A2, ARMC1, ECT2, MEN1, PIK3R4, UBTF, MAOB, TPD52L2, ZNF714, QRSL1, ACADSB, DHX15, CTDNEP1, PPY,
DIAPH3, NSD2, NOL11, ZNG1E, EDRF1, ISOC1, ISG20L2, EIF1AY, SMARCA5, LMNB2, GINS3, KEAP1, BRD7, VARS2, SLC6A8, PFKM, ADPGK, RBBP4, NELFB, AGPAT5, SDC1, DARS2, PPP2R2A, CUL1, TOMM40,
TYK2, RDX, CBFB, RFC5, TTC4, DHX16, ZC3H15, LUC7L, UBE2V1, KHSRP, IFT57, ORC3, POLR2B, SAP30BP, SLC4A11, POLA2, MTCH2, TEX10, SEPHS1, MMACHC, MTF2, PUM3, PRPS1L1, ZNG1C, TIPIN,
NUDT15, CDK1, APTX, SKA3, DNTTIP2, CTPS1, FAM171A1, RPUSD1, SLC16A10, HSPE1, CBX2, UBE2G1, DDX23, WRAP73, RNASEH2C, HMMR, CHORDC1, TCOF1, BCL2L12, DLAT, ZNF124, SMIM15, NPR2, IPO4, POLR3H,
ALYREF, HNRNPA2B1, DDX11, MCM10, WBP4, DEPDC1B, TUBA4A, NAP1L4, DKK1, PGAM5, ZWILCH, PMPCA, KAT2A, ALDH18A1, RUVBL1, MCM7, TOP2A, SSRP1, WDR6, MSL1, NGDN, TIA1, TOR1AIP1, TAF6, SMARCD1,
KDM2B, EIF2B1, MEMO1, RBM17, NOP56, RPAP3, C5orf34, NEK2, RFWD3, PSPC1, LAS1L, DHFR, MAPRE2, ECSIT, CTNNAL1, UXT, RRP9, GMFB, FANCG, KLHL23, LEMD3, SF3A3, METTL15, EWSR1, RRM1,
PWWP3B, PABIR2, KMT5A, ATL2, TSPAN5, RNF26, PHF5A, HDGF, RPAP1, DDX18, POLD3, SEH1L, MAP3K12, SMYD5, SMC6, ZW10, TOP3A, BLM, ALG8, TERF2, LRRCC1, GDAP1, LDLR, NAT10, C1orf174,
MAP2K3, MAPK14, HDHD5, GNA12, ATAD3B, PA2G4, GTF3C2, SASS6, TLCD3A, SLAIN2, METAP1, NDC1, CHN1, DUS4L-BCAP29, EIF2S1, FASTKD4, RBM6, CWC22, COPS7B, TEX261, USPL1, CCDC138, FANCE, PSMC3IP, PWWP3A,
JMJD6, DDX39B, SFI1, NUP93, UPF3B, LIN9, R3HDM1, USP39, FSD1, S100PBP, IPO9, PHB1, CAPZA1, CCNA2, COPS2, UFD1, RHOT2, SF3B3, MMS19, NOP14, POLR2D, PRPF39, SMPD4, TUBGCP3, SPOUT1,
DIXDC1, TMEM97, TCP1, DPEP2, SETMAR, WDR46, TANK, SLC68A1, CCNB1, DNM1L, RACGAP1, HTR7, CNOT9, NUDT21, RRAD, MYO19, GPATCH3, HNRNPUL1, THAP12, CHRNA5, PSMC1, NUDT5, TRA2A, GNAI1, DBF4,
HELLS, NOL7, GFER, SRRT, SND1, PARP1, AURKB, EIF3C, LRIG1, WDR4, TRMT5, COX15, ERVMER34-1, PPAN-P2RY11, CNTROB, NKRF, DHDDS, FARSA, NUDC, DEK, ABCD3, POLE3, DDB1, BCCIP, TRMT10C,
NMT2, CYB561A3, NRBP1, CDC27, RABEPK, WDR5, SEPTIN2, MRPL32, COIL, SFXN1, PRPF40A, ERI1, HAUS6, TUBB, WASHC5, ETF1, EIF3B, MTNAP1, PRR11, CACYBP, PTDSS1, FHOD1, EME1, TRPM2, STARD4,
SPAG5, ATG12, LSM14A, STARD8, ILF3, AP1B1, DNAJB6, MTA2, ACIN1, PWP2, CDC45, AADAT, DHX34, CIAPIN1, PALD1, COMMD3-BMI1, CCDC137, GPSM2, RBMX, CDC37, MTPAP, TRMU, RBMXL1, GRWD1, MKRN2,
PHF19, CSK, UTP4, THOC1, KARS1, THOP1, UAP1L1, INTS13, PAICS, FBXO45, DKC1, FCF1, NCAPH2, PHF6, ERCC6L, ERLIN1, PM20D1, POLR3F, DDX56, USP15, IPO5, PRPF3, E2F8, KPNA3, EED,
HTATSF1, RFC3, DNAJC7, KIAA1586, MIGA2, GPAM, PRPF4, NASP, MTMR4, SGO2, FASTKD5, BMPR1A, SLC25A21, SKA2, SUGP2, IGF2BP3, ADH5, DDX41, TRUB2, WDR90, WDR76, PRC1, RPUSD4, SLC26A6, CDC23,
TTF1, DPYSL5, KNSTRN, HIRIP3, NCBP1, PBK, WDR77, NSUN5, VTA1, DDX46, GTF2H2C_2, SIN3A, MTMR2, RANBP3, ECHDC1, ABCF1, SLC35G1, XPO7, STAU1, CBX1, ATAD2, DNMT3B, E2F2, NDRG4, KIF20B,
PPHLN1, HNRNPH3, PKNOX1, TAF1C, ZDHHC2, TMEM167A, HARS1, AURKA, TOMM70, CIP2A, PIGX, VRK1, RHNO1, RAD54B, ZBED2, POGLUT3, LYAR, DBF4B, CHAC2, TAOK2, AK8, NIFK, NFATC2IP, CCDC51, CLPTM1L,
NXF1, PCDHB11, DHX9, SACK1D, HNRNPH1, RRM2, SNRNP48, IMPDH1, WDR3, HACD3, DDIAS, TFIP11, DCK, DNAJC5, CENPN, NAA50, SMC3, DCAF7, AASDHPPT, SRSF2, DDX3Y, NOP58, SRSF4, KIF4A, NLE1,
DSCC1, ARHGEF39, PPP4R1, DDX55, MYC, ADIPOR2, NUDCD1, ZWINT, MSANTD3, UTP14A, NEDD1, CCDC117, PAFAH1B1, GINS4, DTL, WDR91, TSLIG3A, EFTUD2, NDC80, RAD51AP1, LSM5, BMP4, SAPCD2, GMPS, ZBED1,
TELO2, RAB35, PPP5C, TSNAX, NIP7, FTSJ3, CEBPZ, HMGCR, NUP133, NCAPD2, RMI1, ANAPC5, CARM1, SLC25A12, GAS6, DDX10, FUBP1, BUD13, TNPO3, PPIF, ANAPC4, SHLD2, NLRP2, NDRG3, SHCBP1,
METTL17, PWP1, MED20, CENPT, GINS2, U2AF2, NOL10, MIPEP, ARHGAP33, MARCHF7, BRMS1L, POLG2, CBR4, TAF15, RPF1, PI4K2B, FUT8, GEMIN4, SKA1, DFFB, RABGGTB, WDR1, HSPA1B, VAC14, CTR9,
POLE2, CWC25, PITRM1, CENPK, PRMT3, RBM19, MPHOSPH10, GGA2, FKBP5, DNAJB1, FASTKD2, ABCE1, ABCF2-H2BK1, PARP2, DCLRE1A, FRMD5, DENR, SEMA3C, CSE1L, HPS6, HJURP, ZNF92, MCMBP, INTS9, HASPIN,
THUMPD3, WDR12, NUP62, GTF3C5, STK39, FDPS, POLD1, TIMCC, TAF5, IMP4, HIRA, G2E3, SNRPD3, CPT1A, SRSF10, TDG, HNRNPU, IMPA1, LRRC40, SGO1, LUC7L3, TACC3, ACAD9, IP6K1, CAV1,
UHRF1, RNASE3, NOP16, DHX8, NONO, SENP3, UBE2L3, RUMY4, VDAC3, WNT16, AMDHD2, ARFGAP1, PRIM1, NUP107, NUCKS1, GSTCD, ZNF488, MELK, KPNA2, GRSF1, EIF4E, DDX19A, ADSL, L3MBTL2, FKBP4,
MCRS1, CDK11B, PGM2, DBR1, ARHGAP11A, RAD23B, LMNB1, SLC9B2, RUVBL2, VIRMA, CSDE1, NCAPG2, MCM3, EZH2, MRPL35, DIS3L2, USP9Y, OGG1, DCAF13, CDC6, U2AF1, CCDC86, MIS18BP1, CDCA4, CDC7,
PPM1G, LETM1, PLK1, BOP1, URM1, MAEA, ARIH2, EI24, UBR7, SMIM12, TOMM22, DNAJC11, RAD51, SMTN, MCUR1, PPP1CC, PAXIP1, LARP7, TAF11, EXOSC10, ANKLE1, GTPBP4, JPT2, HSPA8, PSME3,
NR2F1, HSPA14, HNRNPA3, SOAT2, SNX10, CHAF1B, QRICH1, FBXO5, CARS2, SLC5A6, ESCO2, HMGCS1, SHQ1, KCTD3, DDX47, FBXL6, ACLY, HNRNPAB, MICB, COMMD9, PSMC5, SLC29A1, UTY, HNRNPDL, UCK2,
SMG8, CUL4A, GFOD2, HROB, DZIP3, BRD9, WDR82, NLN, PRMT5, PHF23, TRMT44, FANCI, KIF2C, SMNDC1, CDCA7, RAD18, MRM2, STIP1, KITLG, PSMD11, FEN1, SEPTIN7, GPATCH4, PELP1, CDH24,
CCAR2, NUP43, TTL, HSPA4L, PAFAH1B2, UBE2O, PIMREG, PDE4B, LEO1, SF3B4, USP5, CDC25A, TBC1D31, PUS1, KIF20A, FANCA, ABCB10, DLGAP5, INO80E, G3BP1, FTO, IKBIP, MIS18A, UTP6, ABCF2,
TONSL, TMEM109, ZDHHC16, XPO6, UMPS, IFT122, CCNQ, RRP1B, CTCF, MYBL2, SMG5, TCF7, KIF18B, INTS8, USP1, API5, MRPL42, HSPH1, EDC4, SPATA33, ALG3, HAUS5, TBCCD1, PRPS2, ANLN,
ATAD3A, PCLAF, DMAP1, MAPK1IP1L, BUB1B, DAGLB, STK17B, SERBP1, DDX54, COPS5, CDC40, KIF15, IQGAP3, PFKP, MOB3B, SRSF6, WDR33, LSG1, PFDN4, IDI1, TRIP13, WDCP, DCTN1, TAF9B, TROAP,
UHRF2, PARPBP, UNKL, SF3B1, METTL2B, GTF2H1, PAXBP1, RAD52, CEP55, SAAL1, NELFCD, C4orf46, EBNA1BP2, WDHD1, CSTF2, DNAJC9, SMG9, DENND6A, BRIX1, OXCT1, NUFIP1, ATRIP, SMARCE1, RSRC2, CCT5,
POLR2F, SHPK, HAUS7, SPDL1, BZW2, MSH6, OSGEP, DYNC2I2, NUSAP1, MPHOSPH6, FAAP100, PPID, TIMM44, MAP2K4, RCC1L, DIMT1, LARS2, PDSS1, PLCG1, UBQLN4, SLC30A3, DNAAF5, PTCD3, TTK, PM20D2,
TFAM, FANCD2, UBE4B, EXO1, OAT, PRPF31, PHTF2, TWF1, CDC20, DDX24, DDX1, SUPT20H, CCNL1, WBP11, LRPPRC, LTV1, MTERF3, MPDU1, PLCXD1, ADRM1, NT5DC2, GATB, TTI1, STIM2, TSR1,
PCDH7, WDR62, DPYSL3, JMJD8, POLR3G, PTPN2, CDCA8, SCLY, YTHDF1, GGA3, ELAC2, ABCF3, HAUS8, STX2, FAM161A, SETD6, EXOSC9, SRSF11, SLC25A33, TPX2, MTREX, SCLT1, KRI1, KLHDC4, PLEKHO1,
MSH2, SH2B1, VCP, PRKAR2B, SLC19A1, ARHGAP19, ETV1, HSPA4, AOPEP, LMBR1, CHAF1A, MAPRE1, TIMELESS, LIMK2, UBA1, SEC22C, PRMT7, EIF2B5, C9orf78, NAA15, FIRRM, ITPRIPL1, KRR1, C12orf75, KIF11,
EEF2KMT, RWDD1, CCNE1, PKMYT1, CHEK1, BIRC5, GNL2, SPG7, RAD21, ZNF584, UBE2G2, TFCP2, TCF19, MRPL3, CPOX, CPSF7, PIDD1, RCC1, PPP2R1B, CFL2, RBM14-RBM4, MTAP, DHX30, KNTC1, KDM1A,
BUB3, ANKRD13B, XRCC3, GART, SYTL3, DNAJA1, BCL11B, TRA2B, EIF2S3, DDX52, SMU1, RUSC1, ANP32E, SLC25A19, TWSG1, RNF138, FAIM, MTARC1, SMC4, AGK, CCNF, CENPO, UQCC1, PLEKHB2, PAQR3,
TIMM50, ELAVL1, TRMT1L, COA7, ALKBH1, RTKN2, PLK2, NFYA, WEE1, PRELID2, AUNIP, TRIM28, YTHDF2, LBR, CCNE2, RAD54L, ETNK1, POLDIP3, VKORC1L1, CCSAP, SART1, TIMM13, RLIG1, PTBP1, MTBP,
HSPA12A, PSMC4, CDCA5, GOLM1, EXOSC2, DHX35, ICMT, GEMIN6, KIF22, CPSF6, PSMC3, MCCC2, CSTF1, RPIA, ZNF207, CDK11A, DDX27, RPL7L1, GAS2L3, AAR2, GATD1, PRSS23, GTSE1, TUBA1C, RCBTB1,
FKBP11, CMTM3, SART3, SLC25A32, ABRAXAS1, MANEAL, HNRNPF, NOL12, WRAP53, MIOS, CD2BP2, NEIL3, ENC1, CXXC1, ABRAXAS2, PRKACB, NFYB, BCS1L, CENPX, CS, NMD3, CDCA2, WDR75, PLK4, PLIN4,
HSDL1, EIF1AX, NCAPD3, INCENP, SF1, SLC39A10, TEDC2, SF3B2, NMT1, SRSF7, PAPOLA, MAD2L1, PLAA, HNRNPD, TSEN2, HP1BP3, MRM3, ARPC4-TTLL3, UBL4A, BAHD1, SUV39H2, STARD7, SOD2, CEP78, TTLL12,
NOP2, GLMN, SAFB, SUPT16H, PSRC1, MGME1, ANKLE2, SCFD2, E2F4, MPHOSPH9, KIF18A, PDE7A, TBK1, PABPN1, MICA, DEPDC1, SLC25A15, SGK1, SFPQ, UTP3, DPY19L1, INTS1, NUP35, CHERP, TCF7L2,
SRPK1, PTRH2, TMPO, CORO1C, NOC2L, DPH2, NCOA5, HIBCH, SH3GL1, MYCBP2, HNRNPM, MCM5, ZNF367, RECQL4, DTYMK, XPNPEP3, BORA, PRPF38A, CKAP2L, STT3B, METAP2, DHCR7, AEN, UBP1, POLR1F,
KIF23, SFSWAP, SFXN2, VTI1A, TARBP2, RIOK1, AMH, JADE1, ATMIN, ZNF7, CASC3, CENPI, BRD8, LRR1, CDK2AP1, RARS1, PDSS2, PAK1IP1, ZNF273, ACTL6A, KNOP1, USP32, XRCC4, KIFC1, IPO11,
POLR1A, C18orf54, MED24, MRTO4, METTL3, VPS29, TCERG1, TRIM59, FOXM1, SPNS1, PIP4K2B, SUOX, BUB1, EMP2, TBCD, USB1, XRN2, SHMT1, CYP24A1, ATP6V1C1, INSIG1, ZNF512, LRRC59, CKAP2, DPAGT1,
COMMD4, POLR3K, SLC16A14, MAIP1, DNMT1, DNAAF3, CHPT1, BRI3BP, MCM4, DDX39A, MOSPD1, DUSP2, DDX5, PPME1, DNAJB4, CCT2, EIF2B4, ALDH1B1, PSMD1, TFDP1, PRPF38B, RRP36, ZGRF1, HYLS1, RAP1GDS1,
TMEM138, CENPC, TNFSF4, RIC8B, HNRNPR, ZDHHC6, PRORP, ORC6, SUV39H1, SPA17, CCDC34, CIAO1, NCAPH, DNA2, GLYR1, RAD51D, LLPH, AXIN2, TARDBP, NCAPG, GINS1, DHX40, FUS, NCS1, AKAP17A,
FANCM, PPIH, POLR1E, SGTA, SLC20A1, EEIG2, DUS3L, ESPL1, CEP85, SNRPD2, DHCR24, ANAPC2, PES1, SQLE, MRRF, XPO1, PSMD12, OBI1, MTERF4, TOMM40L, RRP7A, CHTF18, HAUS3, NCOA3, TAF1A,
TEAD4, PPP1R8, COASY, TPM3, IARS1, MCM6, SRSF1, CUL3, CAPRIN1, PSMD2, DDX20

Down-regulated or lower (1176):
IRF7, PARD6B, TICAM1, ARRDC3, IFIT2, CDA, MAN2A2, MX1, SSH3, BCAM, PIK3R2, CD68, EHF, CXCL8, ITGA3, METAP2, LGALS3BP, PTPRU, TNFRSF12A, SMPDL3B, RCN1, EPHA4, NOTCH2NLB, DNAJC10, ZBTB4,
PROM2, SELENOP, MYO1E, TLR5, HS3ST1, FURIN, TMEM263, PAPSS2, SHANK2, SECTM1, GRB7, APOL1, PSORS1C1, EVI5L, ALAS1, KLK6, ADAP1, P2RX4, ATP2C2, CNNM4, PLCD3, LHFPL2, CDC42EP2, OBSCN, ADAM10,
AREG, NRIP1, IRS2, TRIM2, MTHFR, MKNK2, PREPL, PPIP5K1, PPP1R3B, AK4, ABCA3, NFKB2, TLCD2, HID1, PPP1R3F, H2BC15, FBXO2, PTP4A2, SLC7A5, PTTG1IP, GLDN, HEATR6, PVR, BEX4, PAQR5,
PLOD3, KLHL29, PTPDC1, ASAP2, OAF, SERPINB9, PXDC1, MPRIP, AZGP1, CDKL5, MVP, ULBP1, BLCAP, PTPRH, LAMC2, TRPV6, NFIB, XYLT1, TMEM87A, PMAIP1, CPNE7, DDR1, CHPF, PSD4, ZC3HAV1,
GSN, ST6GALNAC2, MILR1, MC1R, HMGA1, ZFP36L2, DYSF, SYBU, KCND3, NOTCH3, LEMD1, FLNC, MYO18A, MAT1A, NEBL, SLC7A1, ZXDA, GRN, KLC1, ADGRE5, CALCOCO1, SEC63, FHL2, MYH14, ONECUT3,
PRSS3, KCNG1, CHMP4C, PJA2, INSR, KDM7A, SERPINB3, SNTB1, EPS8L1, WDR11, TNXB, MID1IP1, P4HTM, PLEKHA6, SPEG, LMAN1, EZR, BCL2L13, PGM3, ARAF, WARS1, WWC3, IGIP, CUX1, RRBP1,
KBTBD11, GPRIN2, MMP14, SARDH, CFLAR, IFI44, HLA-B, LOXL4, IFI6, BHLHE40, GPR107, RBCK1, FGD1, TUFT1, ZNF391, UBE2L6, POF1B, GCNT3, WNT7A, HNF1A, COL18A1, SEZ6L2, IFITM1, PYGB, SLC22A15,
CARS1, FAM114A1, SMURF1, CTNND1, SCG2, TBC1D9, FKBP10, APLP2, H3C7, IDS, TMPRSS4, MBTPS1, RAB5A, STOM, CCDC68, ULK2, IGF1R, FUT1, HSD17B12, TRIM22, HLCS, EPAS1, NECTIN4, TJP2, HBEGF,
ZNF532, SCNN1A, DOP1B, CLDN23, PDGFB, NR1H2, FICD, STAT2, PNKD, CEMIP, EHBP1, SPCS3, ZDBF2, CCNP, AKT3, GRB10, ITPKB, AGFG2, TPBG, SH3D19, FMNL3, HOXD8, CDH15, TMC1, LASP1,
SFTPA2, UGGT2, HSPG2, MEIS3, C1orf210, GPT2, GOLGB1, SMIM10L2B, CLCN3, COPA, SLC38A1, MAL2, PLXNB2, CEBPG, ADM2, GOLT1A, QSOX1, SUSD6, ABCD1, PLAUR, COL6A3, SLC1A4, SLC37A2, PLXND1, ADCY9,
KLF3, HYOU1, TTC22, ACBD3, FZR1, SHC2, MAN2A1, VPS35L, CLMN, APOBEC3F, SLC7A11, KLK5, GAB2, MYLIP, PRSS8, FUT3, TNFRSF10B, LLGL2, KIF13B, DUSP16, CLIC4, CFAP73, SLC25A36, DPYSL2, SYNE3,
AAK1, TFDP2, PTK6, MAST4, ZNF33B, GM2A, MARF1, IFIT1, SLC35F6, ZNF516, RABGAP1L, TRIM25, NR1D2, HLA-E, ARHGEF37, PRSS58, FYCO1, CELSR3, STC2, BCL2L2, IRF2BP2, KLHL2, LPIN2, TFAP2A, NTN1,
ZFAND3, KLF4, SLFN5, KRT18, NOL4L, APBB2, JAG1, SLC37A1, RIOK3, TPCN1, GALNT3, MSLN, SGPP2, CECR2, STING1, CTBS, SNX33, AIG1, IFI44L, PMP22, SERINC5, KRT23, LARS1, DDIT3, ZNF33A,
CLIP4, NATD1, MFSD6, EFNA1, MMACHC, RNF44, FBXO32, TNRC18, PDE2A, PRKCH, TLN2, HEPH, ARHGEF2, OAS1, ATXN7L3B, IFITM2, HKDC1, ISG15, TACSTD2, LMTK3, CFAP74, LIF, MELTF, IFI35, IRF9,
DNPEP, SOWAHB, CHST6, NEDD9, DUSP3, LAMP3, SPINT1, H1-2, IL1RAP, NPTXR, UFM1, HHLA1, USP25, SDCBP2, MAFF, AHNAK, CUL7, MICALL1, LGI4, RRAGD, ATP8A1, NT5C2, ACSS2, RHBDF2, TGM2,
BAIAP2L1, TPM4, IFIH1, KIAA0040, RALGPS1, CD59, TNFRSF10C, PLXNA2, SLC2A3, MYO15B, ABHD8, MN1, FOXP2, PIK3AP1, NIBAN1, NTSR1, KLF10, P4HA2, CAPN2, SLPI, PLSCR1, CSTB, FUT2, LHPP, FTH1,
KCNH8, ERMP1, CLDN4, BIK, SMIM1, RGMB, SLC7A8, ZFAND5, TNFRSF9, TLR3, IGFBP6, DCAF10, TMED3, PTPN22, PRDM1, SLC9A1, SH3TC1, NFIL3, DDX60, HINT3, MFSD12, F2RL1, VEGFA, RASGEF1B, PPP1R15A,
ATP9A, ARG2, MLXIPL, OSBPL5, IRF6, MYRF, HERC5, MROH6, RASA4, IQCE, SEMA3B, ADGRG1, SACK1E, NUMB, GJB2, PLAG1, PICALM, EPSTI1, KLHL24, MEGF8, ZBTB10, RCAN1, SHISA5, PATJ, STAT3,
SHFL, ALOX5, FCGBP, TNS1, XPOT, SLC30A1, CREBL2, COPG1, COL6A2, SERINC3, EEF1A2, VSNL1, LTBP1, CDKN2B, CPE, SYNPO, RNF213, HAPSTR1, SSR1, KLF13, CIB1, NFE2L1, CYRIA, GPRC5C, ITGBL1,
SPIRE1, PIP5KL1, CTSB, SLC9A7, GFPT1, EML2, WNT7B, OAS3, ARIH1, DEPP1, CSF2RA, ARHGAP40, PPP2R5B, ARHGAP24, LRRC8D, NLRP1, HSPA13, CXCL16, PTPRF, ALS2CL, STAT1, COL6A1, CFAP92, HELZ2, CASK,
MAMDC2, AFAP1L1, CLIC5, PPP4R3B, GLB1, LRRFIP2, HIVEP2, SYTL1, NDRG1, H2AC6, PRX, CCDC102A, SPTBN2, SERP1, RPS6KA2, NGEF, SYT12, JUP, DHTKD1, PLOD1, ERN1, FOXQ1, TMC5, NOMO2, GJB3,
CEACAM1, RNF187, CD300A, EFHD2, DLG1, USP53, TRIM38, OGA, MCFD2, PLEC, TSC22D3, THSD4, IL13RA1, MYO5B, LPP, PCDH1, ITGAX, CHORDC1, CACNA1H, TMEM268, ANKRD29, KMT5B, HDAC5, PEAR1, SATB1,
ETV5, NBR1, KRT16, ALPK3, GOLGA7B, LRG1, NCOR2, DTX4, ZC3H6, PTK2B, ASS1, CPTP, COG6, BEST1, FARP1, IL15RA, RARG, RNPEPL1, MTMR3, CELSR1, FLNB, PANX2, RFFL, BACH2, NWD1,
XAF1, TMEM86A, ADIRF, ANGPTL4, TWIST1, GNAQ, ABCG1, MGLL, DUSP4, LIPH, ARFGAP3, ADAMTS13, ELF3, RFNG, KDM4A, FCHO2, MB, RGS16, KRT20, SCARB2, DCUN1D3, ATF5, GPR35, SIPA1L2, ARAP2,
CDC42EP3, TOM1L2, CRELD1, ITPRIPL2, FXYD5, SLC25A37, CD22, IL6R, OASL, TRIM6-TRIM34, CHMP1B, IFI16, PINK1, H1-0, ABCA12, ASNS, TMED10, LCN2, JDP2, DNAH1, KIF21B, FAM110C, MEGF6, RBM47, ARMCX3,
FAT1, MDGA1, MXD1, ERAP1, GCC1, COG5, RELCH, ADAMTS14, IRS1, MBOAT2, DPP4, ITGB4, TRIM8, IBTK, SYNGAP1, SDC4, SLC27A1, TNFRSF6B, KLK8, SEL1L, TBC1D8, SAMD9, GPR87, ERC2, LAMC3,
TUBE1, PSMB9, B2M, BMPR2, ERRFI1, TMEM182, CDC42BPG, AHNAK2, AVL9, CYP2S1, YPEL5, S100A4, ADGRA2, RO60, ERGIC1, ABHD11, DMPK, ANKRD24, ALDH1A3, HRK, PIK3C2B, ATP1B1, EPN2, TMEM63A, CRYBG1,
NCOA7, ZBTB42, SPATA17, CHST4, SAMD8, CHAC1, SLC43A1, FBLIM1, TRPM4, KLF7, MBNL2, PNMA2, NUB1, EMID1, ZNF467, JADE2, TMTC1, NBEAL1, ABCC3, SP100, UNC5B, TTC39B, LGMN, SYNE1, CNNM2,
PLA2G12A, ATG13, SH3KBP1, NLRC5, LYST, CDS2, FHAD1, EHBP1L1, GTPBP2, L1CAM, GALNT12, OPLAH, ICAM1, APP, SAMD9L, SLC67A1, CALB2, HSPA5, BTBD19, STK10, NCALD, ZNF425, SSTR5, DIAPH2, PLEKHG1,
C1QTNF1, CNRIP1, SMIM14, MARK4, CALCOCO2, TMC6, ITGA5, PARP8, STK32A, PARP12, MMP1, VAPB, GAA, PPP1R13L, CIMAP1B, TRIOBP, PITPNC1, ABLIM2, WDR45, KRT86, RHOF, SEC24D, NR1D1, LURAP1L, GABARAPL1,
RAB6A, TNFAIP2, SULF2, MAP6, EEIG1, TCP11L2, PPARD, CD82, PLEKHG5, HLA-C, MYO1D, CD40, ARRDC4, UNC13D, MST1R, RPS6KA5, SACK1A, ZNF674, ARSA, NBEA, FIBCD1, TJP3, RAPGEF2, BACE1, COL17A1,
MAP3K5, CD44, ZSWIM4, PTPRN2, HERC6, MEF2A, PARD3, R3HDM2, GFY, FSTL3, SERPINA3, FBXL20, MOCOS, SACK1F, ITGB1, LAMA4, ADAM17, PNPLA8, KRT7, ETV7, LTBP3, SEC14L3, BLVRB, IL20RB, MAP1LC3B,
TAOK3, SHROOM2, PRKG2, DUSP5, TRIB3, C22orf23, EMP1, SEC14L2, WDR13, PMEPA1, COG3, SERPINE1, TRIM44, OPTN, CMPK2, RETSAT, SLC3A2, IFITM3, SMOX, CRB3, SEL1L3, SULT1A1, STK40, TMC4, SERPINB8,
ABCA1, POPDC1, EPS8L3, ALDH3B1, MCAM, UCHL5, ANXA11, TGFA, CALU, BLTP1, ZDHHC1, NPNT, SPNS2, ALPK1, BTC, SCO2, SMARCA2, LARP6, SOS2, CD55, GRK5, KHNYN, BCLAF3, CYBRD1, OSMR,
MAPK13, FAM107B, UBE2J1, SHANK3, CHPF2, MROH1, ECE1, IRF1, LAMB3, IGFBP3, DRD5, DAPP1, SLC6A20, INAVA, FRK, TTC3, VSIR, RAB3D, FCHSD2, ELFN2, SERINC1, TMEM43, CPEB2, C1orf226, FGF19,
ATF3, CAMK1D, SLC5A1, SEMA4B, IFRD1, ELL2, EVPL, WASL, C1RL, TFE3, PYROXD1, FOLR2, SERPINA1, IFIT3, PRPH2, GCLC, TMEM154, PARP9, RAC2, HDAC9, ZER1, CREBRF, BSDC1, OCRL, RABGAP1,
TENT5A, MXRA8, ZNF704, APOL6, PRG2, BST2, USP18, IRAK2, CFH, RGS3, SRSF8, ERO1B, PLAU, SLC1A5, MID2, RNF145, CYB5R2, SESN2, FBXO25, ERBB3, SYT1, MYOF, NTN4, EIF2AK2, BHLHA15,
IER5L, CRTC1, NFIX, SLC38A10, SLC45A4, TMEM106B, CNOT12, SPX, KLK10, PPARA, BTG1, PLD3, DDR2, TMEM38A, MADD, MEAK7, OCLN, RAB27B, NFATC2, ZBTB12, GOLGA2, BATF2, HLA-A, LTBR, MGAT4A,
COL13A1, IL4R, AARS1, NMI, SYNE2, JUN, SGSM1, TP53INP1, CDCP1, ZDHHC9, LAMB1, GTF2IRD2B, ATF6, KCNK6, FBXL17, WDR72, FSCN2, RELB, APOBEC3G, AGO4, EPS8L2, LRRC56, NYAP1, TTC17, CLCF1,
P4HA1, TMEM87B, KLF9, TRAPPC6B, OS9, TRIM14, JMY, MEX3C, ZNF395, IL32, ADAMTS7, LOXL2, TRNP1, TRHDE, CASP4, IFNGR1, ZNF862, SERPINA5, S100A14, KCNN4, PDLIM7, TIMP2, SPG11, LZTS1, LMO4,
GADD45B, ALCAM, GRIPAP1, REPS2, PDLIM3, INPP5K, GLG1, LIPG, RORC, NOMO1, LRP10, KDM5B, NFKBIA, DEPTOR, LMBRD1, CREB3L2, PRKCE, MFGE8, LRATD2, CCNI, UBE2H, CCDC50, LSR, DNAJB9, PARP10,
RSPH3, PLEKHA2, PHYKPL, B4GALT1, USP47, ALDH5A1, SLC16A5, CTTNBP2NL, MUC20, KCTD15, NT5E, DSCAM, PROC, CLDN3, CCDC9B, RAB22A, CERCAM, TAPBP, SLC35F4, RHBDD1, PGPEP1, PRNP, ADAMTS10, TNKS, PELI2,
H6PD, CEBPB, RIGI, FBXW4, GOLGA8B, CEBPD, CLDN12, PPL, PIK3R1, SIPA1L3, TSPAN1, PTPRM, FXYD3, SPRY4, BICDL2, SLC15A1, SHC1, PCK2, DMXL2, RNF123, SLC6A9, LMNB2, NBAS, EDA, ELAPOR2,
SMURF2, PLEKHA4, CLIP2, NUCB1, ENDOD1, TMEM125, DTX3L, UBL3, SERPINB1, SLC25A23, SMIM34, PKD1, HBP1, CASP10, RRM2B, PARP14, ZBTB7A, ABCA2, IFIT5, LRAT, B3GNT7, CLDN7, GRAMD1B, GDF15, WDTC1,
KDELR3, MOAP1, FOXD1, NRP1, BDKRB2, JAK1, CBX4, ARFGEF3, RAB11FIP1, TRANK1, BCAR3, SPAM1, LTBP4, TRIM56, DDIT4, CHRNB1, ADAMTSL5, SBNO2, RB1CC1, AKNA, ZMAT3, UPP1, HSH2D, SMARCA1, KRT19,
MAML3, CTDSP2, TTC9, ABLIM3, KRTAP2-3, CXCL1, TMIE, ZNF469, BIRC3, EHD2, CSPG4, ZBTB18, B3GNT3, SYVN1, LITAF, BRWD1, PLK3, RASGRP3, FAM241A, TNFAIP3, GADD45A, SNCG, TSPAN18, EXOC6B, FLYWCH1,
CAB39L, EXOC4, MUC2, SUN1, NEURL1, TNIP1, SLC2A1, SEPHS2, SIRPG, A2M, STK39, MUC13, ZHX2, LAMA5, GOLM2, STK24, DOCK3, IFI27, AQP7B, TFAP2C, C19orf33, SEC22B, THBD, LGALS3, KLF11,
CCPG1
